Organism: Rattus norvegicus
Source: Enrichr library TG GATES 2020
Set type: genes differentially expressed in rat or human cells and tissues after a compound
Resource: https://toxico.nibiohn.go.jp/english/

Genes (60):
- Alas2 (5'-aminolevulinate synthase 2)
- Amot (angiomotin)
- Apob (apolipoprotein B)
- Ash1l (ASH1 like histone lysine methyltransferase)
- Bmp5 (bone morphogenetic protein 5)
- Bri3 (brain protein I3)
- Caprin1 (cell cycle associated protein 1)
- Cc2d2a (coiled-coil and C2 domain containing 2A)
- Chd1 (chromodomain helicase DNA binding protein 1)
- Cobl (cordon-bleu WH2 repeat protein)
- Col5a2 (collagen type V alpha 2 chain)
- Cryz (crystallin zeta)
- Dlc1 (DLC1 Rho GTPase activating protein)
- Eeig2 (EEIG family member 2)
- Esr1 (estrogen receptor 1)
- Ets1 (ETS proto-oncogene 1, transcription factor)
- Fabp7 (fatty acid binding protein 7)
- Foxp1 (forkhead box P1)
- Gadl1 (glutamate decarboxylase-like 1)
- Itga6 (integrin subunit alpha 6)
- Jam2 (junctional adhesion molecule 2)
- Kat2b (lysine acetyltransferase 2B)
- L3hypdh (trans-L-3-hydroxyproline dehydratase)
- Lmo7 (LIM domain 7)
- LOC100912602
- Marcks (myristoylated alanine rich protein kinase C substrate)
- MFAP1B
- Mx1 (MX dynamin like GTPase 1)
- Mx2 (MX dynamin like GTPase 2)
- Onecut2 (one cut homeobox 2)
- Orm1 (orosomucoid 1)
- Pdpk1 (3-phosphoinositide dependent protein kinase-1)
- Phldb2 (pleckstrin homology-like domain, family B, member 2)
- Pklr (pyruvate kinase L/R)
- Ppp1r12a (protein phosphatase 1, regulatory subunit 12A)
- Rasgrp3 (RAS guanyl releasing protein 3)
- Rbms1 (RNA binding motif, single stranded interacting protein 1)
- Ring1 (ring finger protein 1)
- Ripk2 (receptor-interacting serine-threonine kinase 2)
- Rnf6 (ring finger protein 6)
- Rora (RAR-related orphan receptor A)
- S100a9 (S100 calcium binding protein A9)
- Scd (stearoyl-CoA desaturase)
- Shisa3 (shisa family member 3)
- Slc22a23 (solute carrier family 22, member 23)
- Slc8a1 (solute carrier family 8 member A1)
- Stambpl1 (STAM binding protein-like 1)
- Steap3 (STEAP3 metalloreductase)
- Tcf7l2 (transcription factor 7 like 2)
- Tkfc (triokinase and FMN cyclase)
- Tmem135 (transmembrane protein 135)
- Tnrc6b (trinucleotide repeat containing adaptor 6B)
- Tpr (translocated promoter region, nuclear basket protein)
- Tspan33 (tetraspanin 33)
- Ttbk2 (tau tubulin kinase 2)
- Ube3al1 (ubiquitin protein ligase E3A like 1)
- Ubn1 (ubinuclein 1)
- Xiap (X-linked inhibitor of apoptosis)
- Zbtb20 (zinc finger and BTB domain containing 20)
- Zfp697 (zinc finger protein 697)

Gene list: 3hr lomustine
